UGP2
Homo sapiens, Harmonizome dataset CM4AI KOLF21J CRISPRi Gene Perturbation Atlas

UDP-glucose pyrophosphorylase 2. The enzyme encoded by this gene is an important intermediary in mammalian carbohydrate interconversions. It transfers a glucose moiety from glucose-1-phosphate to MgUTP and forms UDP-glucose and MgPPi. In liver and muscle tissue, UDP-glucose is a direct precursor of glycogen; in lactating mammary gland it is converted to UDP-galactose which is then converted to lactose. The eukaryotic enzyme has no significant sequence similarity to the prokaryotic enzyme. Two transcript variants encoding different isoforms have been found for this gene. [provided by RefSeq, Jul 2008] (NCBI Entrez Gene Database, 7360)

Set type: gene perturbation
Association: gene-gene perturbation associations by differential expression of gene A following perturbation of gene B
Measurement: gene expression by RNA-seq

Increased expression (258):
CARD18, NFAM1, ASPA, MFAP4, GPR20, ARHGEF15, GUCY2D, MGARP, LRRC10B, CD164L2, PARP10, OLIG1, KCNJ2, KCNJ8, SLC5A7, OR52A5, TRIM15, SERPINE3, PNMA5, TNFSF15, IL5RA, SH2D7, PROB1, MTTP, ZNF324,
MAGED4, TP53INP2, ACRBP, FAM81B, GRM2, RASGRF1, FXYD3, EYA4, NFE2, TMEM52B, C16orf54, SLC10A6, SPAG8, GAD1, CCDC38, HES7, IFI6, TMEM121, IL2RB, ATOH7, ACOT12, BMP5, CLCN1, TPPP, ASCL5,
LILRA5, CSP2, YIPF7, ST6GALNAC1, SPRR2A, TBC1D3L, OR51M1, ARL14EPL, LRRN4CL, ASIC4, TMEM119, GPR132, UNC93A, CES4A, CFAP65, SRARP, SMIM31, GLYATL1B, ACP4, JHY, CFAP100, SPATA46, RTL5, DEPP1, DERPC,
FGFBP1, PGLYRP1, LGALS7B, CCDC13, PCDHB12, PCDHB14, PCDHA2, DDX43, RAET1G, SCARA5, P2RY8, NDRG1, ZBTB16, NXPE2, AGT, BARX1, MYOC, C1QTNF1, TACSTD2, SCRT2, ZIC4, NPIPB9, OR2AT4, MSX1, PTP4A1,
HRH4, LPO, SHANK3, BTNL2, BTNL9, CRYBB3, CTAGE9, KRT222, CYP2A6, FAM163A, RBBP8NL, KLF1, NAT2, ZDHHC11B, ANKRD63, IGFBP7, RAD21L1, KCNA5, ZNF703, DYDC1, NLRC3, EFCAB5, SYNE3, CDH10, MAMLD1,
PATE4, CATIP, PFN4, C20orf144, FBXL22, ZNF596, ZNF843, PRPH2, HTR1B, CALY, IRF2-DT, MYLK2, FIBIN, C2CD4D, BAHCC1, EVPLL, P2RY13, CHI3L2, CDK20, PPP1R14C, DMRT2, NGB, CLCA4, SUN5, KCNH3,
GOLGA8R, AOC3, TGM2, CMPK2, IFNE, ST18, CLCNKB, FUT3, SMPD1, CHRM4, FGF16, KCNJ15, BCAS1, RERGL, CLCA1, GALNTL6, OR56B4, TTC29, ANKRD62, RUFY4, MAGEB17, GPRC5A, IL17D, ALOX15B, OPALIN,
ANGPTL7, SUN3, LRRC32, PADI4, TBC1D26, PINLYP, ACSL1, CFAP73, CFAP210, PLEKHA2, ALX3, RBM19, TXN, MEX3C, COX7C, PGGHG, RPL37A, ORC6, RARS2, SMARCB1, NBEA, TRMO, MKKS, PLK3, ZNF852,
DEGS2, AKT1S1, MFSD8, TMEM192, ANO10, CCDC158, C6orf62, INHBC, PCSK2, GRIA4, MDGA1, GIP, PBX3, CDO1, DNAJC27, DCAF5, ZBTB34, ADARB1, UBL3, FRMPD2, UBXN7, USH1C, HSPA14, MYO9A, NCOA5,
TOGARAM1, SNRK, TRAPPC5, MPHOSPH6, RIOX1, MACROH2A2, RPL24, GRM7, PDE6B, KCNMB4, MBTPS1, HAPLN3, SP4, GPALPP1, OTUD1, MELTF, MORN4, SLC25A13, GABRA5, BCCIP, NME2, INSIG1, TRIP12, GPC5, MEST,
UBE2D1, CBARP, LRRC17, SNIP1, CRK, MTFR1L, FLYWCH2, NOP2

Decreased expression (156):
CAMKK1, RABGGTA, CRYBB1, C22orf15, MUC4, ATP6V0A4, ARHGEF37, ATG16L2, TET2, SPTSSB, SPICP3, CACNB1, H2BC18, HAAO, UGP2, IPCEF1, SP8, TCEAL7, ANGPT4, SULT2B1, HAS1, LCN10, PTPRR, CA4, CPA2,
LOX, JOSD2, FGF20, PLA2G10, LHX6, CA7, ATXN7L2, CYP1B1, LY6G5C, SLC30A10, NCMAP, TUBB1, OPRK1, AANAT, CRACDL, MAOB, PHETA2, SMIM10, PLD6, H4C12, DAW1, CISH, C1orf202, DRC3, SFTA2,
ZFP92, ABCC11, FBXO15, MYO18B, ANKFN1, BBS12, MIEF2, PTPRN, PUSL1, MACC1, NCAPG, KTI12, NEDD8, TMEM67, MED1, UNC5C, PRSS23, SLC39A13, SSPN, ADGRE2, VWA1, RRM2, ARHGEF12, CXXC4, SUCO,
ADAMTS4, ZNF419, OSBPL9, PAQR7, THUMPD2, TMEM17, QRFPR, NAGLU, HSD17B14, SEMA4B, XDH, FHIT, NR2E3, HARBI1, ENPP4, MDH2, GRAMD4, SNX30, HEATR1, LPGAT1, PRRT3, MAGI3, SPTSSA, DTNBP1, VSTM4,
CCDC61, POLR2D, SPATS2, ST6GALNAC5, SLC71A2, ACYP2, SFR1, ACTN2, SDHC, SRPX, FGGY, CNOT2, FOSL1, H2BC11, FAM156A, CFAP410, TAF9, HCN4, NARS2, GABRQ, RDH12, TIMP3, LYPD6, PCDHB3, MORN3,
OR3A2, ICOSLG, DENND6B, PAN3, PPP2R3A, RAC3, DAAM1, PRR5L, MEAF6, FEM1C, GNG11, DISP3, VWA2, BCL2, KANK1, PKD1L2, MDP1, RAI14, FILIP1L, NEDD1, SRSF11, AGAP3, MAP1LC3A, EXOC6B, CRMP1,
PLEKHB1, MCRIP2, SLC2A4RG, PRR13, N4BP1, GLRX2
